SOX2 SIRNA KYSE70 HUMAN GSE47058 RNASEQ UP
Homo sapiens, ChEA3 benchmark signatures

Content: genes that go up after a single transcription factor is knocked out, knocked down or overexpressed (GEO study)

Genes (335):
RPL18, TXNDC5, SLC25A39, RPL15, COL6A1, PDIA6, ACVR1B, PPIB, SLC48A1, APH1A, ICAM5, CSNK1D, PLCG2, MAPK12, ATG9A, SCARA3, EFCAB14, KRT13, LTBR, ADAM15, ANKRD13B, CEP170B, LAMB3, CRTAP, PPP1R26,
KDELR1, SLC6A6, PPP1R16A, RETREG3, LAMC1, SLC44A1, MDGA1, FHIP2B, CLU, S100A6, GNAI2, RPL13A, DAG1, MSN, PPT1, MAFG, GPR107, CKAP4, HECTD4, NOTCH2, SDF4, GGA2, ETFB, RNF26, FOXK1,
CLCN2, OAZ1, M6PR, CD81, AKR1C1, COLGALT1, CBX6, PDPN, PRRC2B, DDIT4, RPS19, NEO1, PRDX5, MPZL1, SYTL1, ABCC3, UGCG, FTL, PTPN14, KIRREL1, MTRNR2L12, PTPRF, MTRNR2L1, ATP2A2, C1R,
CD63, FBXO44, CD276, AKAP8L, LDB2, TSKU, LAMA5, FADS1, TAPBP, SEC61A1, RPL32, ULK1, EPHA2, PTPRS, RPS2, POMGNT1, FLNB, CDCP1, COL4A5, SLC1A5, INPPL1, ASPH, PYCR2, BST2, OGT,
AMOTL1, DGCR2, BCAT2, MKNK2, TMBIM6, SEMA4B, NECTIN1, STK11, HEG1, PRPF38B, MT-ND4, RPLP1, RABL6, CTNNB1, ABCA2, ALDH3A2, TMEM259, GNAS, C1S, GALNT2, EPDR1, RPS3, MEGF9, SEC11A, RPN1,
COL3A1, PHGDH, ATP5F1B, EGFR, SH3PXD2A, GCLC, ITGB1, PMPCA, TXNIP, TSPAN3, NUCB1, APP, NUP210, WASH5P, JAG1, ATRN, TSPAN7, NFE2L1, AKR1B10, NDST1, MRC2, SMOX, TMED10, LZTS2, PTGFRN,
APLP2, AGRN, AMOTL2, SLC25A6, NHSL3, SLC39A14, EIF4A2, OS9, ZNF395, RBFOX2, RPL37A, PLEKHM2, ZNF251, TXN, CTSB, EEF1G, KREMEN1, IL20RB, EPCAM, LGALS3BP, KRT5, CLSTN1, GPC3, ENTPD6, ITM2B,
TNFRSF1A, SREBF2, SLC20A2, TSPAN14, TMEM9, AKR1C2, MT-CO1, TFRC, CD99L2, BPNT2, ANKRD30BL, NDUFV1, BLCAP, DSC3, ZNF219, PLOD1, MTRNR2L8, H6PD, ARL6IP1, MT-CO2, NCOA3, LAPTM4A, IGSF8, SLC7A5, DDR1,
COL5A2, S1PR5, CNOT12, ALS2CL, ZFHX3, ATP13A3, FAT2, PTK7, BOC, CYP4F11, RAP1GAP, GJA1, SELENON, CHID1, EXT1, SLC6A9, TMED9, EPHX1, GIT1, MT-ATP6, DHCR24, DUS1L, BMP7, ERMP1, BMP1,
RPLP0, HSP90B1, HSPG2, PDIA3, RPS8, XYLT2, NUMA1, PCSK9, TMEM132A, MMP14, CTDSP2, TNK2, EEF1A1, TECR, TMEM184A, NRSN1, CD59, LMAN2, MT-CYB, GALNT10, ST14, PGD, PLCH2, NQO1, ADGRL2,
COX6A1, ID3, PTDSS1, ATN1, LRRC14, COX4I1, DKK3, GLUL, ANKRD9, CES1, TMEM123, EXTL3, LAMP1, RPL41, UCHL1, LGALS1, DDOST, MINK1, SPEN, JAG2, GSTM2, TNS1, GANAB, COL17A1, VEGFA,
PIK3R2, LAPTM4B, LTBP4, RPS14, DSG2, SLC22A5, SETD5, GPC1, SUN2, TGOLN2, CBX5, SREBF1, SLC2A4RG, BCAP31, RPS21, ABCC5, BSG, HLA-V, MIGA2, CD9, MT-CO3, TMEM245, COL4A2, SOST, CDS2,
TMTC1, UQCRH, NXPE3, IGFBP3, PLD3, ALDH18A1, WNT5A, SACK1A, RNF44, FAM234A, REXO1, FAM193B, TNRC18, KITLG, PLLP, FTH1, ACAP3, CD82, DVL3, UGT1A6, RIMS4, LAMP2, ARFGAP3, HS6ST1, DAB2IP,
EFNB1, LRP10, FADS2, TOR3A, ACACA, SERPINH1, ATP1A1, RPS18, PRDX1, PPEF2
